Organism: Homo sapiens
Source: Enrichr library LINCS L1000 Chem Pert
Set type: genes differentially expressed after treatment with a drug or compound
Resource: https://clue.io/

Up-regulated or higher (132):
CLOCK ABCC5 ASB4 ASMTL DNMT1 SNHG20 IFT122 MPP3 DGCR6L PAGR1 CAD HUS1 BICD2 ZNHIT2 PPP6R1 KCNJ5 NPR2 PPP2R5D RBCK1 NSUN5 PARM1 ITPR1 MBNL1 ANGEL2 LGI2
SPICE1 HESX1 LGR4 ZNHIT6 RNF167 RBM42 IDH3A SYT11 MMP2 DPF2 IFT74 ADCY9 AKAP13 GTPBP8 SYNRG GSAP INPP5B MSX1 PRR16 EFCAB14 IFIT2 TNFRSF11B NPR1 KRT18 PTPN21
EID1 TAPBPL ZNF783 ADAT1 ARID4B PHKG2 CHP2 CCKBR NASP PIP4K2A RAB11FIP2 IL17RB FAM234B PUS7L COCH TAX1BP1 TM9SF1 AOX1 IMPG1 ITGBL1 GNL3L PPFIBP2 TCTN1 P2RY2 PATJ
NRXN3 OSBPL7 MDN1 LILRA5 MVB12B ZNF79 TBX10 NRXN2 NRP2 STK38 CDC42EP4 PRKCH ASPN LDLRAP1 PTPN14 PIP NUDT9 KERA PSMD10 ARHGAP19 KIAA0513 COMMD8 ALG12 PYCR3 MACF1
CROCCP3 PRKX NRIP3 SLC25A4 MAP3K7 HNRNPH2 IGF1R XK ZNF10 CACYBP PDK3 KDM4A CTSE COL4A3 LMX1B GFUS ANKRD12 UGDH OCEL1 APMAP TM6SF1 TOMM34 KIAA0509 OAT CD4
IL16 CCND2 LAP3 POU3F2 KCNK15 FKBP1A HOMER2

Down-regulated or lower (52):
ABCD1, ABCF3, ABLIM1, AFF1, ARHGAP35, ARPP19, ASMT, ATF7IP, ATP6V0A2, BEX4, BTC, CAPRIN2, CASP2, CD164, CEP83, CHKA, CHRNG, CNTLN, COL8A1, COPE, COPS7A, CYB5R4, DHRS2, DOK4, DPYD,
ESS2, EVA1B, FAM120A, FAM163A, FGA, FGFR2, FPGT, GABRA4, GAR1, IGFBP1, IGFBP2, NALF2, PDIA6, PLEKHJ1, PRB1, PRKACA, PUM2, PVRIG, QTMAN, RETREG2, RSRP1, SBSPON, SLC35F6, SPP1, TBP,
TIMELESS, YJU2

Gene list: CPC003 VCAP 24H-ly-163,502-10.0
